# Rutin (trihydrate)_MIA PaCa-2

Organism: Homo sapiens
Source: Harmonizome dataset Tahoe Therapeutics Tahoe 100M Perturbation Atlas
Set type: drug perturbation
Association: gene-drug perturbation associations by differential expression of gene following drug perturbation
Measurement: gene expression by RNA-seq

Rutin (trihydrate) perturbation in MIA PaCa-2 cell line (Tahoe Therapeutics)

Increased expression (100):
- ERRFI1 (ERBB receptor feedback inhibitor 1)
- HSPA5 (heat shock protein family A (Hsp70) member 5)
- GPRC5A (G protein-coupled receptor class C group 5 member A)
- EZR (ezrin)
- HSP90AB1 (heat shock protein 90 alpha family class B member 1)
- SPAG9 (sperm associated antigen 9)
- MACF1 (microtubule actin crosslinking factor 1)
- TMSB4X (thymosin beta 4 X-linked)
- DST (dystonin)
- DYNC1H1 (dynein cytoplasmic 1 heavy chain 1)
- MYH9 (myosin heavy chain 9)
- NPM1 (nucleophosmin 1)
- SMG1 (SMG1 nonsense mediated mRNA decay associated PI3K related kinase)
- SLC38A2 (solute carrier family 38 member 2)
- LOXL2 (lysyl oxidase like 2)
- OGA (O-GlcNAcase)
- AHNAK (AHNAK nucleoprotein)
- CAPRIN2 (caprin family member 2)
- EEF2 (eukaryotic translation elongation factor 2)
- APP (amyloid beta precursor protein)
- HNRNPA2B1 (heterogeneous nuclear ribonucleoprotein A2/B1)
- FLNB (filamin B)
- HOOK2 (hook microtubule tethering protein 2)
- ITGB1 (integrin subunit beta 1)
- ANKRD11 (ankyrin repeat domain 11)
- XPO1 (exportin 1)
- TXNRD1 (thioredoxin reductase 1)
- CANX (calnexin)
- RAI1 (retinoic acid induced 1)
- ADAM17 (ADAM metallopeptidase domain 17)
- YWHAG (tyrosine 3-monooxygenase/tryptophan 5-monooxygenase activation protein gamma)
- PABPC1 (poly(A) binding protein cytoplasmic 1)
- HNRNPU (heterogeneous nuclear ribonucleoprotein U)
- CENPF (centromere protein F)
- DSCAM (DS cell adhesion molecule)
- YEATS2 (YEATS domain containing 2)
- HNRNPA1 (heterogeneous nuclear ribonucleoprotein A1)
- CSNK1A1 (casein kinase 1 alpha 1)
- TRIO (trio Rho guanine nucleotide exchange factor)
- CTNNA1 (catenin alpha 1)
- SMAD3 (SMAD family member 3)
- EEF1A1 (eukaryotic translation elongation factor 1 alpha 1)
- TRIP12 (thyroid hormone receptor interactor 12)
- PLEC (plectin)
- RTN4 (reticulon 4)
- KDM3A (lysine demethylase 3A)
- YWHAZ (tyrosine 3-monooxygenase/tryptophan 5-monooxygenase activation protein zeta)
- UAP1 (UDP-N-acetylglucosamine pyrophosphorylase 1)
- YWHAQ (tyrosine 3-monooxygenase/tryptophan 5-monooxygenase activation protein theta)
- ITPR3 (inositol 1,4,5-trisphosphate receptor type 3)
- PYGL (glycogen phosphorylase L)
- YWHAE (tyrosine 3-monooxygenase/tryptophan 5-monooxygenase activation protein epsilon)
- UBR4 (ubiquitin protein ligase E3 component n-recognin 4)
- SBF2 (SET binding factor 2)
- PGK1 (phosphoglycerate kinase 1)
- MCL1 (MCL1 apoptosis regulator, BCL2 family member)
- ATP13A3 (ATPase 13A3)
- SFPQ (splicing factor proline and glutamine rich)
- SYNCRIP (synaptotagmin binding cytoplasmic RNA interacting protein)
- HSPA8 (heat shock protein family A (Hsp70) member 8)
- MSN (moesin)
- HDLBP (high density lipoprotein binding protein)
- FMNL2 (formin like 2)
- USP9X (ubiquitin specific peptidase 9 X-linked)
- ESYT2 (extended synaptotagmin 2)
- SPTAN1 (spectrin alpha, non-erythrocytic 1)
- PRKDC (protein kinase, DNA-activated, catalytic subunit)
- CSDE1 (cold shock domain containing E1)
- ANXA1 (annexin A1)
- TPM3 (tropomyosin 3)
- ARHGEF2 (Rho/Rac guanine nucleotide exchange factor 2)
- IQGAP1 (IQ motif containing GTPase activating protein 1)
- CKAP5 (cytoskeleton associated protein 5)
- PRPF8 (pre-mRNA processing factor 8)
- RERE (arginine-glutamic acid dipeptide repeats)
- KMT2C (lysine methyltransferase 2C)
- UBR5 (ubiquitin protein ligase E3 component n-recognin 5)
- DOCK11 (dedicator of cytokinesis 11)
- SLC4A7 (solute carrier family 4 member 7)
- PHLDB2 (pleckstrin homology like domain family B member 2)
- CAMTA1 (calmodulin binding transcription activator 1)
- PYGB (glycogen phosphorylase B)
- PHC3 (polyhomeotic homolog 3)
- OGT (O-linked N-acetylglucosamine (GlcNAc) transferase)
- ETNK1 (ethanolamine kinase 1)
- ANLN (anillin, actin binding protein)
- HNRNPK (heterogeneous nuclear ribonucleoprotein K)
- ZNF292 (zinc finger protein 292)
- PUM2 (pumilio RNA binding family member 2)
- ARRDC3 (arrestin domain containing 3)
- RBM39 (RNA binding motif protein 39)
- GNAI3 (G protein subunit alpha i3)
- AFF4 (ALF transcription elongation factor 4)
- UBE2E3 (ubiquitin conjugating enzyme E2 E3)
- DENND5A (DENN domain containing 5A)
- KLF6 (KLF transcription factor 6)
- ADAR (adenosine deaminase RNA specific)
- BIRC6 (baculoviral IAP repeat containing 6)
- SMURF1 (SMAD specific E3 ubiquitin protein ligase 1)
- PCBP2 (poly(rC) binding protein 2)

Decreased expression (100):
GAPDH, MT2A, TP63, TMSB10, FTL, VIM, HLA-B, POTEF, RPL35A, RPS6, MT1E, NFAT5, RPS8, PTMA, RPS19, ACTG1, MT1X, CADM2, CD44, IMMP2L, EGR1, RPL12, ZDHHC14, RPL31, RPLP2,
RPLP1, SEMA3A, HSP90AA1, RPL37A, TPT1, RPL36, SERPINE1, RPL28, SP100, DPYD, RIGI, SRGN, B2M, IFITM1, KTN1, SEMA3C, S100A9, RPL34, MCTP1, RPS3, RACK1, ZFP36L1, IFI6, RPL23, RPL8,
IFIT2, RPS29, RAB7A, GBE1, RPL26, RPS24, RPS13, RPS21, RPS15, INTS6, RPS12, RPL38, RPS10, LOC102724023, RPS14, TNFRSF6B, RPL18, HMGA1, PFN1, RPL37, HLA-A, IFIH1, RPL36A, PDE10A, ZSWIM6,
RPL35, RPS23, RPL5, RPL27, TRIM56, EPHA4, PLSCR1, DDX60L, RPLP0, RPL11, RPS16, AREG, BPTF, PARP14, CSMD3, BICD1, RPL7A, RPL9, RUNX1, GNGT1, TNS3, PMP22, EIF2AK2, TIMP1, RPS27
